Zopiclone
Homo sapiens, Enrichr library LINCS L1000 Chem Pert Consensus Sigs

Set type: genes differentially expressed after treatment with a drug or compound
Resource: https://maayanlab.cloud/sigcom-lincs/#/Download

Up-regulated or higher (250):
ETS2, CEACAM1, TIMM22, CNN3, MARCKS, DNAJA3, TSR1, PPM1F, REG1B, RASSF2, GEMIN4, GABRE, TMEM158, IGSF3, GOLGA8H, BEX1, CDK2, LRRC17, CALD1, RPS6KA1, USP1, RANBP6, SERBP1, NTRK2, ALOX5,
CBX1, CILP, MEIS1, CCN1, ZFPM2, ESPL1, CLU, TSPYL5, FOCAD, OLFM4, BTG3, CXCL11, MAF, WLS, MN1, MXRA7, SST, FUBP1, FKBP4, PPOX, MAT2A, CYP4B1, NETO2, SCG3, NUP85,
THBD, TRIM14, AREG, ARNT2, MCM10, FABP4, ADGRA3, LMO2, C1QB, INPP5A, WWC1, APOLD1, NGRN, LRRC40, PGBD5, SEMA6A, LMO3, ZEB1, TMED5, SELENOP, TMSB15A, SPARCL1, TUBA4A, ANOS1, PPP1R3C,
CSE1L, SYNM, SCGB2A2, FOXF1, MYBL1, CLDN1, CDK4, CA2, TRIP13, GUCY1A1, TCERG1, CDCA4, SAMSN1, REEP1, IFI44, HAT1, NUP50, PALLD, SUB1, TATDN2, BMI1, SERPINB2, ID1, PNMA1, DEPDC1,
AFG2B, PBX1, NCAPD3, NEMP1, TES, CKB, TENT4A, LSM5, SERPINI1, RAP1GAP2, PIP, PGAM1, GINS1, CPE, HOPX, COL4A6, SCGB1D2, PKIA, CYFIP2, TUBG1, FEN1, PLA2G1B, KIF5C, PRKD3, CD44,
FNBP1L, HNRNPH3, DPYSL3, RGS5, CCNE1, SPINK2, MYBL2, UTP18, IGFBP5, SNX13, GAS1, FABP5, CD40, ASPH, SNX10, KLHL9, RGS1, IFI16, CLEC2B, CCND2, AQP3, TFDP1, DTL, SRGN, GLIPR1,
NUP107, TOMM34, UBR7, GNAS, LAPTM4B, IL1RN, USP33, HLTF, STC1, PCP4, PHF10, SESN1, ADARB1, JPT1, TGFB1, FANCG, TGFB3, GBP1, RRAGA, PPIF, MAP7, GSTM3, SPDL1, CD93, MMD,
FHL1, ARG2, DENND5A, NPTX1, MICAL2, OLFM1, COL11A1, RSAD2, GIMAP6, HSPA4, SPARC, GNG11, TAL1, CD300A, FXYD6, PLAGL1, TESK1, CHSY1, DNAAF5, HEY1, RTN1, VWF, CSGALNACT1, CPB1, PARP1,
CADM1, GBP2, WT1, GNG12, VCL, ARHGAP29, CXADR, PTHLH, MLLT3, KRT5, SCUBE2, TSPAN7, CCNE2, GJA1, DAXX, AQP1, ATAD2, ZNF512B, HSPB8, CYTIP, TNC, CAMSAP2, RAD54B, KCNJ16, MYCBP,
PDGFD, FILIP1L, EDN1, EGR2, CDC7, KRT17, GRB7, SOX11, PLXNC1, TFPI2, IFT25, KRT13, CXCL14, DUOX2, GPM6A, ANXA3, LRPAP1, CCDC86, PLAAT1, PIP4K2B, PCDH17, TPM1, PDK4, ACKR1, CD36

Down-regulated or lower (247):
AACS, ABCC3, ACOX2, ACSL1, ACSL3, ADGRE5, ADRB2, AGA, AK1, AKR1C1, AKR1C2, ALDH1A1, ALDH2, ALDH3A1, AMACR, AMDHD2, ANG, AOC1, APOC1, ASL, ASNS, ASS1, ATF4, BAG3, BIN1,
BMP4, BRD2, BTG1, C1R, CALB1, CAVIN3, CCNB1IP1, CD9, CDK19, CDS1, CEMIP, CHI3L1, CHP1, CLEC11A, CNIH3, COMT, CREB3L1, CRLF1, CSF1, CST3, CTH, CTSE, CTSH, CXCL3, CXCL8,
CYBA, CYP51A1, DDIT3, DHRS3, DKK1, DNAJB1, DNAJB9, DUSP4, ECHDC2, EEF1D, EFEMP1, EFNB2, EHHADH, EIF2AK3, ELOVL6, EPHB2, EPHX1, EPS8, ERP29, EYA2, FBP1, FIS1, FKBP11, FKBP2, FOXA2,
FPGS, FTH1, G6PD, GALNT7, GDF15, GSTZ1, GYPC, HAUS4, HDAC6, HERPUD1, HLA-DMA, HMGCL, HMGCR, HMOX1, HSD17B7, HSPA12A, HSPA8, HSPB1, ICAM1, IDI1, IGBP1, IGFBP4, ING3, INSIG1, IPO7,
ISG20, ITGBL1, ITPR3, JUNB, KDELR3, KLF2, KLF6, KLHL24, KMT5B, KRAS, LCK, LETMD1, LGALS9, LGR5, LSS, LTBP3, LTBR, LYN, MACROD1, MAGED1, MAGT1, MDK, ME1, ME3, MLPH,
MME, MMP1, MSLN, MSRA, MTHFD2, MUC5B, MYB, MYO10, NAT1, NEU1, NKX3-1, NOP53, NPC1, NPC2, NPIPB3, NQO1, NR1D2, NSDHL, NT5E, NUCKS1, NUPR1, OAT, OAZ1, P2RX4, PCBD1,
PCCB, PCK2, PCYOX1, PDE4DIP, PDLIM1, PENK, PGLS, PHLDA2, PHYH, PIR, PLAUR, PLCB1, PLPP3, PNPLA3, POPDC3, POU2AF1, PPM1H, PPP1R15A, PRKCQ, PROS1, PSPC1, PTER, PTGES, PTPRE, PTX3,
PYCR1, RAB20, RAD23B, RELB, RETREG1, RGN, RGS2, RGS3, RMND1, RND1, RRBP1, S100P, SAP18, SCD, SCNN1A, SERINC5, SERPINA3, SERPINE2, SHMT2, SHTN1, SIX1, SLC1A5, SLC25A6, SLC27A5, SLC2A3,
SLC2A6, SLC35D2, SLC38A6, SLC47A1, SLC7A11, SMYD2, SORBS2, SOX4, SPOCK2, SPP1, SQSTM1, STAR, STEAP1, STEAP3, STK39, SULF1, SULT1A1, SULT1C2, SYT1, TFF3, THBS1, TKT, TLK2, TM9SF3, TMEM135,
TNFAIP2, TNFAIP3, TOX, TRIB2, TRPM4, TSC22D1, TST, TWF2, TXNRD1, UGCG, VCAM1, VWA8, WASL, WFDC2, WIF1, XBP1, YPEL5, ZFP36, ZMYM2, ZNF277, ZNF430, ZNF91
